NR1I2 KO MOUSE GSE23780 CREEDSID GENE 2165 UP
Mus musculus (genes given as human orthologs), ChEA3 benchmark signatures

Content: genes that go up after a single transcription factor is knocked out, knocked down or overexpressed (GEO study)

Genes (159):
A4GALT ABO ACAN ACE ACKR3 ADAM3A AGTR1 ALDH1A3 AMN ANKRD23 AP3B2 APOB ATOH8 ATP6V1B1 B4GALT2 BCL6 BMAL2 CABP1 CASKIN1 CCL5 CD276 CIB3 CKAP5 CKMT1A COX11
CREB3L1 CRISP2 CXCR2 CYP17A1 CYP19A1 DDX25 DERL3 DGKI DNAJC5G DQX1 ELF5 ELOVL4 EPHA4 EPX FAM110A FBRS FBXO2 FBXO21 FBXO41 FBXO43 FEZ1 FGF18 FMR1NB GABRR1 GADD45G
GALNT14 GHRL GJB3 GJB4 GNPDA1 GPC5 GPRIN2 GRP GSX1 H1-9P HOXB13 HOXB5 HOXB9 HOXC13 HTR4 IGKC IL13 IL27RA IL3 INPP5B ITGA6 JAZF1 KCNA5 KCNC4 KCNH5
KCNJ5 KCNN3 KLHL6 KRT15 KRT33A KRTAP17-1 L3MBTL3 LCN9 LIPF LOXL4 LRFN5 LRRC4B LST1 LYZL4 MBD3L2 MFAP4 MICALL2 MMP11 MMP9 MROH2A MSANTD1 MTNR1A MYO18B MYOM1 NALF1
NAPSA NCCRP1 NLGN3 NOS2 NR4A3 NUDT17 NXPH4 PCDHAC1 PDE6B PDYN PLCH2 POU1F1 PPP1R3G PRTN3 PSPH PTGDR2 PTPN18 RAB42 RASL10B RASSF10 RIPPLY2 S1PR5 SCAF1 SCML2 SGSM3
SH2D1A SH2D4B SLC35D3 SMCO1 SNAP91 SPEM1 SPINK2 SRGAP1 SV2C SVOP TBX21 TEKT5 TENT5C TEX38 TFEC TMEM121 TMEM198 TMEM252 TMEM81 TNNI3 TNNT1 TRIM6 TUBA8 UBQLNL URB1
USP2 WNT10B WNT7B YPEL4 ZAN ZDHHC12 ZDHHC19 ZDHHC23 ZFP36L2
